# ceftazidime-5054

Organism: Homo sapiens
Source: Harmonizome dataset CMAP Signatures of Differentially Expressed Genes for Small Molecules
Set type: small molecule perturbation
Association: gene-small molecule associations by differential expression of gene following small molecule perturbation
Measurement: gene expression by microarray

Increased expression (100):
ABCC2 ADARB1 ADGRB2 ADGRL3 AKAP8L ANGPTL2 APAF1 ARHGAP35 ARHGAP44 ATF7IP ATP2B2 ATP5MC2 BUB1 C2orf72 CACNA1A CD58 CHRNG CYRIB DBT DCN DICER1 DMBT1 DMC1 DNAJA4 DUSP1
EDN1 FNDC11 FOXP3 FUS GABRR2 GAL3ST4 GCNT4 GDF5 GPR17 GUCY1A2 HBB HDAC7 HES2 HSPA6 ICAM1 IFITM1 IL17RB ITIH2 KCNK12 KCTD14 KDM4B KYNU LDB2 LILRB3 LINC00115
LINC00597 LY86 MAL MAPRE2 MATN3 ME1 MERTK MUC1 NOTCH3 NPHS2 NUMA1 OGA PDE4A PDE4DIP PHLDB1 PHLPP2 PIGQ PILRA POGZ POM121 PPIL2 PTGDS PTPN12 RAB3GAP2 RNASEL
RNF126P1 RPRM SCN11A SELP SENP3 SGSM2 SIGLEC6 SLC5A2 SLN SNTB1 SOX10 SPEG SRGAP3 TENT5C TMPRSS2 TNFSF12 TPSAB1 TSPAN2 USP6 VSNL1 WNK1 XIST ZNF280B ZNF528 ZZEF1

Decreased expression (96):
ZNF286A, GRTP1, C1orf105, IRF9, MUC3B, PLEKHO2, CLK1, SMPD2, ERN2, CRYBA2, CIDEC, ACADS, TNFRSF14, SLCO1B1, NOCT, JHY, TRMU, SLC25A22, LRRK1, ETS1, ULBP2, CTSF, LAX1, ETNK2, HOXA4,
RNF121, CYP7B1, PLEKHO1, H3C1, SLC68A1, GPC3, SLC18A2, ADCY6, PPT2, CFAP44, PRSS16, IL22, PER3, ENOX1, RSPH14, ZNF37BP, AURKC, NOD1, GTF2I, CAPN15, PRKCE, RNPEPL1, EGF, CD70, CLUHP3,
PIM2, B4GALT2, TRABD, SUV39H2, CHRDL1, LRRC37A4P, ALKBH4, STRA6, CDK3, B9D2, CPNE7, FKBP10, GLS2, SRD5A3, SCN8A, PRKG2, LDAF1, PACS1, CD82, CFAP45, WDR91, GDAP1, KANSL3, TBXAS1, ZNF862,
GARRE1, TMEM8B, KCNS3, NUP62CL, GID4, H2BC15, MUM1, ZNF551, SGTA, C1orf159, KRT34, TRAF2, PSKH1, PLEKHF1, C14orf93, PLXNA3, B4GALNT1, PRR15L, CRY2, TSPOAP1, NPM3
